Cadmium Acetate-167 mg/kg in Water-Rat-Kidney-5d
Rattus norvegicus, Enrichr library DrugMatrix

Set type: genes differentially expressed in rat or human cells and tissues after a compound
Resource: https://ntp.niehs.nih.gov/drugmatrix/

Up-regulated or higher (280):
Abcb6, Acaa1b, Acaa2, Acadl, Acadvl, Acp5, Actl6a, Adh1c, Adi1, Akr1a1, Alad, Ammecr1l, Anapc2, Anxa1, Ap2m1, Apoe, Arl1, Arl2bp, Atf6b, Atg16l1, Atp5mc1, Atp5pb, Atp5po, Baz1b, Bdh2,
Bex3, Bola1, Bsg, C1h11orf58, C5h1orf210, Calm3, Camta2, Canx, Cavin3, Cbr4, Ccdc12, Ccdc47, Cd63, Cdc50a, Cdipt, Cdk19, Cert1, Ces1c, Chd7, Cib1, Cln6, Cltrn, Cmbl, Cmpk1, Cnppd1,
Cog2, Comt, Copb2, Cox7a2l, Cpeb4, Cpq, Cpt1a, Cstb, Cubn, Cwc27, Cyb5a, Cyp2e1, Cyp51, Dab2ip, Dcph1, Ddc, Ddx1, Decr1, Dhx16, Diaph1, Dnaja2, Dohh, Dusp11, Eif2s1, Eif4a1,
Eif5, Emc10, Epb41l5, Ephx1, Ephx2, Eps8, Erlin1, Ezr, Fahd2a, Fbp1, Fgf9, Fh, Fhl1, Fkbp5, Fmc1, Fmo1, Fn3k, Fuom, Gda, Gdi2, Gemin6, Gldc, Glyatl2, Gnmt, Golga4,
Gpx3, Grhpr, Grpel1, Gsta2, Gsta3, Gstp1, Gstt3, Hmga2, Hnrnpa1, Hpcal1, Hprt1, Hsd17b10, Hsd17b2, Hspe1, Hypk, Idh3g, Igfbp3, Ipo7, Jade1, Kat2b, Kcna2, Khk, Kifc1, Klc4, Klk1b3,
Lamp1, Lamtor1, Ldha, Ldhal1, Ldhb, Lhpp, Lias, Lmbrd1, LOC120101643, Lrpap1, Manba, Map3k12, Marchf6, Mat2b, Mbl1, Mgmt, Mgp, Mrpl32, Mrpl9, Mtarc1, Mtarc2, Nat8f3, Ncbp1, Ndufa10l1, Ndufa5,
Nedd8, Nipsnap1, Nit2, Nme1, Nob1, Npm1, Nudt16l1, Odc1, Olfml1, Pah, Pbld1, Pck1, Pdcd7, Pdzk1ip1, Pebp1, Pgam1, Pgrmc1, Pi4ka, Plpbp, Pnpla2, Pnpt1, Polg2, Popdc2, Ppp1ca, Ppp1cc,
Ppp1r14a, Ppp2ca, Prdx1, Prkd3, Prodh1, Prodh2, Prpsap2, Psma1, Psma4, Psma6, Psmb3, Psmc1, Psmc4, Psme1, Ptcd3, Ptgds, Ptpro, Pttg1ip, Pyroxd2, Rab11a, Rab3ip, Rack1, Rapgef5, Rbm8a, Rbp1,
Rbpms, Rdh11, Ren, RGD1564906, Rhcg, Rhoc, Rnf19a, Rock2, Rpl10, Rpl10a, Rpl12, Rpl32, Rpl39, Rps15, Rps17, Rps20, Rps3a, Rps6, Rpsa, RT1-Da, RT1-DMb, Sar1b, Sdf4, Sdhb, Sec11a,
Selenop, Sephs1, Shmt2, Slc12a2, Slc22a1, Slc25a36, Slc25a4, Slc25a45, Slc27a2, Slc44a4, Slc66a2, Slc7a9, Smad4, Sod2, Spp2, Sptbn1, Srsf5, Sub1, Sult1c2a, Tarbp2, Tbca, Tbce, Terf2ip, Tff3, Tfrc,
Thnsl2, Timcc, Tmed7, Tmem14c, Tmem252, Tmem256, Tmem50a, Tmlhe, Tmt1a, Tns1, Tollip, Tpd52l2, Tpt1, Trappc6a, Trir, Tst, Ttc1, Ube2b, Ubr7, Uqcrc2, Use1, Uso1, Usp3, Vps29, Washc3,
Wdr11, Yipf5, Ypel3, Yrdc, Zfp280d

Down-regulated or lower (320):
Sostdc1, Slc4a4, Gadd45a, Slc38a2, Ran, Tceal9, Sfr1, Uba2, Papss2, Tuba1b, Slc22a2, Son, Dync1i2, Acadm, Ywhah, Trappc12, Ctsl, Cnpy3, RGD1561181, Atp5mc3, Bri3, Ddx42, Cox5a, Gclm, Ndufb5,
Sdcbp, Tgoln2, Eln, Ppfibp1, Pxmp4, Coprs, Pgk1, Tmem183a, Adora3, Rnpep, Nr1h2, Nid2, Aspa, Pcca, Cycs, Fth1, Snx3, Tsc22d1, G6pc1, Cotl1, Xylb, Anxa5, Gbe1, Tyrobp, Rps8,
Tln1, Rbis, Mxd4, Papss1, Rab29, Defb1, Lgals3bp, Pacc1, Acss2, Ndrg1, Glod5, Apcs, Depp1, Srsf11, Clta, Phb2, Nudt4, Col2a1, HIAT1, Zfp638, Atp5mc2, Atp2b1, Cops2, Cbs, Mtx2,
Kank1, Nrep, Rfk, Zfp36l1, Sc5d, Actr10, Umod, Fmo3, Ola1, Klf6, Akr7a3, S100a1, Cryab, Naxe, Slc3a1, Rap1gap, Laptm4b, Timm10, Ndel1, Nedd4, Btg2, Ndufs2, Txn1, Plpp3, Mrpl53,
Pon2, Eef2, Cndp1, Rad23b, Sdhd, Stard7, Ppp2cb, Msmo1, Klf4, P4hb, Camk2n1, Tacr1, LOC690109, Pts, Btf3, Adamts1, Proc, Cxcl12, Mrpl41, Ripk4, Slc22a12, Lactb2, Snw1, Fxyd2, Clcnka,
Ip6k1, Wdr13, Tcp1, Zc3h15-ps3, Hk1, Dcxr, Prph, Egf, Mrps31, Ciao2b, Pmpca, Hsbp1, Acta2, Nptxr, Atp6v0b, Idi1, Chchd3, Inmt, Klc1, Gatm, Osgin1, LOC312678, Sert1, Akr1b1, Hadh,
Epcam, Pabir1, Pklr, Pcbp1, Col4a5, Fbln5, Hao2, Tceal8, Babam2, Bag3, Ndufa3, Ndufb8, Eef1b2, Furin, LOC103690178, Hnrnpm, Dnpep, Chpt1, Tubb4b, Slc39a8, Cops9, Wsb2, Ptpn11, Zfp36, Tpm2,
Dio1, Mrpl16, Slc25a10, S100a4, Sumo3, Acy1, Rpl6, Fos, Lurap1l, Ndufb10, Guk1, Smad5, G0s2, Slco1a1, S100a16, Rida, Tagln, Txnip, Sparc, Ibsp, Crat, Axin1, Vdac3, Pnrc1, Ing4,
Gclc, Ctsh, Calb1, Gucy1b2, Rab5if, Pacsin3, Kiaa1191, Vps25, Vmp1, Spp1, UGT1A6, Cxxc5, Hcfc1r1, Prdx2, Bckdk, Tgm2, Serpinh1, Ninj1, Flna, Nfe2l2, Secisbp2l, Ankrd13c, Ifrd1, Skap2, Ubl3,
Pecr, Dlat, Timm8a1, Arf4, Irf2bpl, Mag, Hspa8, Dpys, Slc25a30, Col4a1, Mrpl18, Psat1, Vdac2, Pgcka1, Tubb5, Wdr18, Igfbp5, Mrps16, Ndufb11, Churc1, Cfl1, Upb1, Espn, Ndufb7, Scnm1,
Atp5mf, Smpd1, Tpp1, Gabarap, Tpcn1, Ccl2, Immt, Slc19a1, Micos10, Sypl1, Dnajc12, Uqcrh, Chst10, Rnf130, Cx3cl1, Aadat, Park7, Cox17, Slc25a25, Cd74, Haao, Mrps33, Os9, Stmn1, Abhd14a,
Pop7, Glul, Gc, Nlgn2, Atp6ap2, Hnrnpk, Psmd2, Cisd1, Crym, Med24, Jun, Ahcy, Rbbp7, Tsc22d4, Nme2, H1f0, Tspan3, Bkgd, Fbxw5, Dusp7, Atp5f1a, Sorbs1, Hspa5, Myh9, Sars1,
Fads1, Id3, Rin2, Dstn, Glb1, Anpep, Akt1, Tsen34, Tnc, Ctbp1, Esd, Klf9, Pdlim1, Usp32, Cox7b, Ciapin1, Fam120a, Myadm, Snx5, Acsm2
